FKBP3
Homo sapiens, CM4AI KOLF21J CRISPRi Gene Perturbation Atlas, Harmonizome

Up-regulated genes (242):
ABCA7, ABHD15, ADAMTSL5, ADGB, APOH, AQP3, ARHGDIB, ARL10, ASB5, ASGR2, BARHL2, BARX1, BCL2A1, BCL2L2, BFSP2, BMP5, BMP8A, BMX, BTK, C1QL2, C2CD4B, C4orf50, C5orf58, CALHM2, CALML5,
CARD6, CASQ2, CBX8, CCDC184, CCNO, CCR6, CDH17, CDH18, CDK5R1, CELA1, CEP43, CFAP184, CFAP54, CFAP99, CHD6, CHKA, CHML, CHRD, CHRFAM7A, CHST15, CHST6, CLCA1, CLDN9, CLEC4G, CPB1,
CRTAM, CRYBB3, CST11, CYP26B1, CYP2E1, DCLRE1B, DDX10, DHRS9, DLEC1, DNAH12, DNTTIP2, DOK3, DRD3, ECM1, EIF4E1B, ELMO2, ENDOD1, ERICH6B, ESR1, FAM221B, FGF2, FOXK2, FRMPD1, GABBR1, GCM2,
GDF9, GDPD5, GFAP, GMFG, GNAI3, GNAO1, GPR75, GRAPL, GSKIP, GUCY2D, GZMM, HIGD1B, HK3, HSPA1L, HSPA6, HUS1B, HYAL3, IDO1, IFITM10, IGFL3, IL16, IL18R1, IL9R, INHBB, ITGB7,
KCNA7, KCNJ4, KCNK16, KHDC3L, KRT15, LAMP3, LCMT1, LCN15, LGALS12, LOC124906010, LRRD1, LTB, LURAP1L, LY6G5C, MAGED1, MAMDC4, MANSC4, MARCOL, MED17, MEOX2, MFAP5, MICAL2, MINDY3, MOV10L1, MPZL3,
MRNIP, MRPS23, MRPS30, MS4A15, MSR1, MST1, MYADML2, MYH7, MYLK3, MYO1A, MYOC, MZB1, NAPSA, NFE2, NGFR, NLRC3, NMBR, NOC4L, NOX1, NPIPA7, NPIPB15, NR1I3, NRGN, NTN5, OLIG1,
OR13A1, OR2D2, OTOP2, P2RX1, P2RY2, PCDHA7, PCDHB10, PCDHGA9, PDE6C, PDZRN4, PIK3C3, PLPPR5, PNMA8A, POM121L2, PON3, POPDC2, POSTN, PRDX5, PRKD3, PRSS41, PRSS50, PTPN7, PTPRQ, PTTG1IP, RAG1,
RAP1B, RAX, REELD1, RHCG, RLN1, RNF112, RNF222, RSPH6A, S100B, SCGB3A2, SCHIP1, SCN2B, SCT, SERPINH1, SGMS2, SIGMAR1, SLC22A1, SLC22A13, SLC2A14, SLC30A2, SLC34A1, SLC9A2, SMIM22, SMIM34, SMPD2,
SOX7, SOX9, SPATA24, SPATA25, SPDL1, SPDYC, SPHK1, SPINK4, SPMIP8, SST, SYCP1, TAC4, TACR2, TAS2R3, TBC1D17, TG, THAP9, THTPA, TLR8, TMEM107, TMEM132D, TMEM18, TMIE, TMPRSS15, TNC,
TOPAZ1, TPPP3, TRIM73, TSPAN7, TUBB8, UCP2, UGT1A10, ULBP1, UQCC5, VCX, VCX3A, VN1R1, VPS39, VSIR, WNK4, ZNF467, ZNF850
